# valproic acid-6982

Organism: Homo sapiens
Source: Harmonizome dataset CMAP Signatures of Differentially Expressed Genes for Small Molecules
Set type: small molecule perturbation
Association: gene-small molecule associations by differential expression of gene following small molecule perturbation
Measurement: gene expression by microarray

Increased expression (100):
- KATNB1 (katanin regulatory subunit B1)
- ZNF419 (zinc finger protein 419)
- IKBKE (inhibitor of nuclear factor kappa B kinase subunit epsilon)
- GLS2 (glutaminase 2)
- SLC7A8 (solute carrier family 7 member 8)
- OGFOD3 (2-oxoglutarate and iron dependent oxygenase domain containing 3)
- NACA2 (nascent polypeptide associated complex subunit alpha 2)
- PGBD5 (piggyBac transposable element derived 5)
- APPBP2 (amyloid beta precursor protein binding protein 2)
- CNOT8 (CCR4-NOT transcription complex subunit 8)
- EHD1 (EH domain containing 1)
- PRO2964
- GAP43 (growth associated protein 43)
- OPRM1 (opioid receptor mu 1)
- IL7R (interleukin 7 receptor)
- ELSPBP1 (epididymal sperm binding protein 1)
- LILRB1 (leukocyte immunoglobulin like receptor B1)
- LAMP1 (lysosome associated membrane protein 1)
- IFNAR1 (interferon alpha and beta receptor subunit 1)
- CCPG1 (cell cycle progression 1)
- PAIP2B (poly(A) binding protein interacting protein 2B)
- MTA1 (metastasis associated 1)
- RORC (RAR related orphan receptor C)
- KRT19P2 (keratin 19 pseudogene 2)
- DST (dystonin)
- TGFB1I1 (transforming growth factor beta 1 induced transcript 1)
- PTGES (prostaglandin E synthase)
- NYNRIN (NYN domain and retroviral integrase containing)
- GHRHR (growth hormone releasing hormone receptor)
- NXT2 (nuclear transport factor 2 like export factor 2)
- HERC6 (HECT and RLD domain containing E3 ubiquitin protein ligase family member 6)
- ALDH3B1 (aldehyde dehydrogenase 3 family member B1)
- IL11 (interleukin 11)
- LMNA (lamin A/C)
- BST2 (bone marrow stromal cell antigen 2)
- RER1 (retention in endoplasmic reticulum sorting receptor 1)
- SFTPC (surfactant protein C)
- RECQL5 (RecQ like helicase 5)
- DSTYK (dual serine/threonine and tyrosine protein kinase)
- FGF2 (fibroblast growth factor 2)
- AGPAT3 (1-acylglycerol-3-phosphate O-acyltransferase 3)
- KLHL28 (kelch like family member 28)
- MTCP1 (mature T cell proliferation 1)
- ING1 (inhibitor of growth family member 1)
- MIA2 (MIA SH3 domain ER export factor 2)
- NIPAL2 (NIPA like domain containing 2)
- ITGA3 (integrin subunit alpha 3)
- GAS6 (growth arrest specific 6)
- MAP4 (microtubule associated protein 4)
- TPP1 (tripeptidyl peptidase 1)
- REEP1 (receptor accessory protein 1)
- ALDH3A1 (aldehyde dehydrogenase 3 family member A1)
- PORCN (porcupine O-acyltransferase)
- TMC5 (transmembrane channel like 5)
- EGR1 (early growth response 1)
- KLF6 (KLF transcription factor 6)
- ZNF783 (zinc finger protein 783)
- XK (X-linked Kx blood group antigen, Kell and VPS13A binding protein)
- SIPA1 (signal-induced proliferation-associated 1)
- AMH (anti-Mullerian hormone)
- HFE (homeostatic iron regulator)
- CDC25A (cell division cycle 25A)
- SND1-IT1 (SND1 intronic transcript 1)
- RAD54B (RAD54 homolog B)
- TFAP4 (transcription factor AP-4)
- CHST5 (carbohydrate sulfotransferase 5)
- AFAP1 (actin filament associated protein 1)
- RRBP1 (ribosome binding protein 1)
- SSPN (sarcospan)
- PATJ (PATJ crumbs cell polarity complex component)
- IGL (immunoglobulin lambda locus)
- CT55 (cancer/testis antigen 55)
- MYO1F (myosin IF)
- OR7E47P (olfactory receptor family 7 subfamily E member 47 pseudogene)
- MED6 (mediator complex subunit 6)
- LSM4 (LSM4 homolog, U6 small nuclear RNA and mRNA degradation associated)
- TJAP1 (tight junction associated protein 1)
- PDE4A (phosphodiesterase 4A)
- FOSL2 (FOS like 2, AP-1 transcription factor subunit)
- PKNOX2 (PBX/knotted 1 homeobox 2)
- HAMP (hepcidin antimicrobial peptide)
- BCAS1 (brain enriched myelin associated protein 1)
- MORN1 (MORN repeat containing 1)
- EIF2AK1 (eukaryotic translation initiation factor 2 alpha kinase 1)
- CD44 (CD44 molecule (IN blood group))
- ASTN2 (astrotactin 2)
- GMEB1 (glucocorticoid modulatory element binding protein 1)
- SYCE1L (synaptonemal complex central element protein 1 like)
- SRC (SRC proto-oncogene, non-receptor tyrosine kinase)
- NAB1 (NGFI-A binding protein 1)
- ATF6B (activating transcription factor 6 beta)
- TCHH (trichohyalin)
- TAOK1 (TAO kinase 1)
- KREMEN2 (kringle containing transmembrane protein 2)
- CRYBG3 (crystallin beta-gamma domain containing 3)
- ZC3HAV1 (zinc finger CCCH-type containing, antiviral 1)
- NCAPH2 (non-SMC condensin II complex subunit H2)
- PARVA (parvin alpha)
- SFI1 (SFI1 centrin binding protein)
- HOXC5 (homeobox C5)

Decreased expression (99):
ADGRA3, AGBL5, ANXA1, ARHGAP45, ARHGEF16, ARHGEF26, ASPSCR1, ATF3, BBOF1, BCAR3, BCOR, C11orf68, C1orf56, C9orf40, CABYR, CBX4, CDK5RAP2, CENPB, CGREF1, CIRSR, CLN6, CUEDC1, DGKD, DNAJC3, DYNC2I1,
ELMO3, EPPK1, ERO1A, FAAP24, FAM114A2, FBXL15, FBXO31, FMO4, GABPA, GTF3C5, H2AC14, HINFP, IGSF1, INCENP, JMJD4, LINC00115, LMNB1, LRRC20, LZTR1, MACO1, MAP3K20, MBTD1, MBTPS2, MGC12488, MINDY1,
MRNIP, MTCL1, MYL5, MYO1E, NABP2, NINL, NIPSNAP2, OPA3, PCSK7, PGAP6, PHGDH, PIGH, PPP6R2, RAB17, RABGGTA, RAD54L, RFTN1, RIPK1, RNF31, SH3GLB2, SLC22A5, SLC4A8, SNX16, SOX12, SP1,
SPECC1L, SUN2, TAP1, TESK1, TRABD, TRIM25, TROAP, TRPC4AP, UBTF, VASH2, VPS33A, WDR13, WDR62, WDR7, YEATS2, ZC3H12A, ZCWPW1, ZFP30, ZMYM1, ZNF273, ZNF350, ZNF552, ZNF557, ZNF668
